Gene set: CPC006 RMUGS 6H-BRD-K31342827-12.12
Species: Homo sapiens
Database: Enrichr library LINCS L1000 Chem Pert
Set type: genes differentially expressed after treatment with a drug or compound
Resource: https://clue.io/

Up-regulated or higher (65):
GUF1, IVNS1ABP, GNA11, TALDO1, EP300, TFPI, ATF4, CASKIN2, AMDHD2, RGS10, HINT1, SYDE1, ZBTB3, EDEM2, CEACAM1, ABCF2, HLF, ENPP4, NALF2, CRK, HLTF, ATP5PO, EPS8L1, NOTCH1, CRISP1,
BMP2K, TANC2, KCNN1, CA6, DLK2, CFAP45, ABL1, KAT6A, SLC30A10, CYP3A43, ATP2A3, CREBBP, ANXA11, AAK1, CEP290, BAX, COL5A3, C2orf72, ZNF443, GULP1, CLN3, SEC22B, CDC45, ATXN1, CR2,
ADH5, TMEM97, LINC00588, AOX1, CLCNKB, EPS8L2, PPP1R12B, RPL39L, RTF1, PRPF18, ZNF821, C1orf54, KCNK1, ITGB4, CREB1

Down-regulated or lower (42):
- ACAN (aggrecan)
- ADSS2 (adenylosuccinate synthase 2)
- AHCY (adenosylhomocysteinase)
- ANGPT2 (angiopoietin 2)
- ANKRD12 (ankyrin repeat domain 12)
- ARFIP2 (ARF interacting protein 2)
- ATF7IP (activating transcription factor 7 interacting protein)
- ATP2B3 (ATPase plasma membrane Ca2+ transporting 3)
- ATP6V0E1 (ATPase H+ transporting V0 subunit e1)
- BECN1 (beclin 1)
- CA4 (carbonic anhydrase 4)
- CCL5 (C-C motif chemokine ligand 5)
- COPS8 (COP9 signalosome subunit 8)
- CYB561 (cytochrome b561)
- DECR2 (2,4-dienoyl-CoA reductase 2)
- DENND1C (DENN domain containing 1C)
- DNAJC4 (DnaJ heat shock protein family (Hsp40) member C4)
- DPYD (dihydropyrimidine dehydrogenase)
- FOXG1 (forkhead box G1)
- GRIN1 (glutamate ionotropic receptor NMDA type subunit 1)
- GSTZ1 (glutathione S-transferase zeta 1)
- HDAC6 (histone deacetylase 6)
- HFE (homeostatic iron regulator)
- IDUA (alpha-L-iduronidase)
- IFT81 (intraflagellar transport 81)
- IL16 (interleukin 16)
- IL6ST (interleukin 6 cytokine family signal transducer)
- IPO9 (importin 9)
- IQCC (IQ motif containing C)
- MAVS (mitochondrial antiviral signaling protein)
- NSUN6 (NOP2/Sun RNA methyltransferase 6)
- PBX1 (PBX homeobox 1)
- PKP3 (plakophilin 3)
- PMEPA1 (prostate transmembrane protein, androgen induced 1)
- PPP1R14B (protein phosphatase 1 regulatory inhibitor subunit 14B)
- RAB3GAP1 (RAB3 GTPase activating protein catalytic subunit 1)
- REEP4 (receptor accessory protein 4)
- RPIA (ribose 5-phosphate isomerase A)
- SMYD3 (SET and MYND domain containing 3)
- SNHG20 (small nucleolar RNA host gene 20)
- SOX11 (SRY-box transcription factor 11)
- STMN1 (stathmin 1)
